# GATA4 ABLATION S105 PHOSPHORYLATION SITE MOUSE GSE30314 CREEDSID GENE 837

Organism: Mus musculus
Source: Enrichr library TF Perturbations Followed by Expression
Set type: genes differentially expressed after knockdown, knockout, mutation or overexpression of the named gene
Resource: http://www.ncbi.nlm.nih.gov/geo/

Up-regulated or higher (191):
Acyp2, Adhfe1, Amph, Aox1, Art1, Atg4c, Atp5mg, Atp6v1g1, B3gnt3, Bbs7, Bod1, Bola3, C1qtnf2, Cacna1g, Cacng6, Ccl5, Cd274, Cdc37, Cdhr2, Cenpf, Cfap61, Chchd1, Chrne, Cilp2, Clnk,
Cox6b2, Coxfa4, Crnde, Ctse, Dbp, Dctd, Ddx59, Dnajc15, Dym, Echdc2, Efemp1, Eif4a2, Elovl7, Enpp5, Hlf, Ephb1, Epn3, Erbb4, Erlec1, Esrp2, Extl1, F2rl1, Fahd2a, Fam81a, Fbxo32,
Fbxo44, Fgf14, Fgf2, Fis1, Flot1, Fos, Gbp2, Gbp3, Gbp4, Gin1, Gltpd2, Gmpr, Gnao1, Gp1ba, Gpr137b, Grm2, H2ac1, H2bc14, H4c8, Hagh, Hddc2, Hebp1, Hebp2, Hemk1, Hfe,
Hmgcl, Hyi, Ier3, Ifnl3, Il15, Inmt, Inpp1, Krt8, Lonrf1, Lsm4, Mc1r, Mccc1, Megf9, Mgst3, Micos10, Mid1ip1, Mief2, Mir15a, Mir375, Mir505, Mir670, Mir99a, Mlf1, Mpst, Mri1,
Mrpl22, Mrps18c, Mrps21, Mrps31, Mrps34, Mrps9, Mylk3, Nap1l1, Ndrg4, Ndufa1, Ndufa5, Ndufs5, Ndufs6, Nherf4, Nnt, Arc, Nrn1, Nudt6, Opn4, Pde1c, Per3, Pik3ip1, Plppr4, Pm20d1, Pofut4,
Ppt1, Prnd, Pts, Pttg1, Rbl2, Rhobtb1, Rhobtb3, Rmrp, Rnu12, Rny1, Rpl13a, Rplp1, Rps29, Rrad, Rrm2b, Rsph1, Scarna17, Scn4b, Sec61g, Selenbp1, Selenos, Sh2d4a, Siral2, Slc22a12, Slc40a1,
Snapc3, Snora23, Snora24, Snora2b, Snora30, Snora33, SNORA3A, Snora44, Snora61, Snora74a, SNORD103C, Snord118, Snord14d, Snord15b, Snord32a, Snord33, Snord35b, Snord47, Snord53, Snord68, Snord87, Snrpe, Spa17, Stmn1, Tab1,
Tbca, Tcap, Tmem256, Tmem37, Tmem70, Trmt10c, Ttn, Tusc1, Tusc3, Txnip, Ubl5, Ublcp1, Uqcr10, Wdfy1, Wdr83, Zbtb5

Down-regulated or lower (292):
Lyst, C4b, Smarcd1, Rftn1, Cd163, Cacna1s, Cldn24, Cyb5r3, Slc17a7, Stc2, Tctn3, Siglec1, Alas2, Mir143, Ccdc85a, Mocs1, Mmp3, Il5, Gpr63, B3galt6, Gpd1, Fgf6, Stc1, Gramd1b, Tfrc,
Usp1, Nt5e, Gpr75, Slc5a3, Nipal3, Alox5, Rnf123, Lrat, Hcn4, Lgi3, Ms4a4a, Adra1a, Lynx1, Ncs1, Gpx3, Ppip5k2, Frzb, Shisa4, Manf, Alas1, Lypd2, Ahsg, Pla2g7, Tmprss13, Sfrp1,
Twf1, Sh3bp5, Efhd1, Edn3, Pdlim3, B3glct, Ppara, Clec4d, Csf3r, Bmpr1a, Fetub, Entpd4, Tlr7, Casp4, Unc119b, Pign, Hecw2, Ceacam1, Csrp1, Npas2, Usp40, Lgals3bp, Slc22a3, Sema5a, Prkn,
Zfand2a, Stat2, Neto2, Gda, Map3k6, Dct, Upk3b, Kcna5, Kif2a, Grk3, St8sia4, Errfi1, Man2a1, Slc4a1, Creb3l1, Sun3, Ddhd1, Ifi211, Cd55, Oas2, Csf2rb, Ppp1r11, Pnpt1, C4a, Plxna2,
Phlda3, Scp2, Dimt1, Ttc38, Mlh1, Adgrd1, Slc39a14, Ret, Adap2, Eif2ak2, Plvap, Mamld1, Capza1, Tmem184c, Ccr1, Apod, Cops8, Ly96, Stxbp4, Lcn2, Adgrg1, Ptk2b, Mmut, Cdkn1a, Gpm6a,
Pgf, Vwa3a, Sell, SCD5, Fah, Lrrc1, Mcm6, Cd24a, Sike1, Fpr1, Utp18, Ciapin1, LILRB1, Pdgfd, Slc31a2, Elmod3, Vsig4, Upp1, Cd33, Emb, Zdhhc21, Gtpbp8, Mpeg1, Tmem260, Rhoj,
Tlcd1, Col6a3, Fstl4, Ptn, Mgat4a, Lnx2, Thumpd3, Mir223, Urb2, Rab2b, Hsd17b7, Cyria, Trabd2b, Rnpep, Slc1a4, St3gal3, Ppp2r5d, Isg20, Adamts9, Sdc2, Bmal1, Ifit1, Sema7a, Pi16, Ctss,
Arl8a, Slc41a2, Slc38a4, Pld4, Igsf6, Kcnmb1, Srpx, Clock, Mmp8, Bivm, Igkj1, Marchf1, C1qb, Il36g, Rhobtb2, Cyp1a1, Galnt7, Ube2l6, Abca1, Them6, Ulk3, Manea, Snca, Pkp4, Gbp6,
C3, Fgf18, Rtn4rl1, Rab6b, Rigi, Fabp7, Irf7, Tmco2, Fkbp5, Cxcl13, Diras2, Arpc5, Cenpq, Cd38, Snap91, Rnf144b, Alg12, Gal3st2, Nppa, Cd300ld, Ocel1, Olfml2b, Tent5c, Ptgds, Prxl2a,
Fgf11, Alpl, Ift46, Il1r2, Gypa, Adamts1, Pmepa1, Bcl6, Tlr8, Prss55, Egfr, Gfpt2, B3galt2, Ankrd49, Atp2b4, Mr1, Fam124b, Zdhhc2, Slc2a1, Ccnjl, Mir27b, Ell2, Vamp7, Rgs7, Plekho1,
Zbtb16, Sdf2l1, Tcirg1, Samd9l, Pi15, Lancl1, Ace2, Rnft1, Nmnat1, Mgat5, Nedd9, Cbx7, Purg, Gck, Ddr1, Praf2, Ccl11, Slc25a37, Ogdhl, Inpp5j, Ifi44, Phyhip, Osmr, Klhdc8a, Relt,
Kcnq4, Uprt, Arhgef19, S100a8, Trim13, Slc15a2, Rfxank, Cubn, Gabra1, Rassf2, Axl, Cxcr2, Tppp3, Sh3pxd2b, Maff, Lgr6, S100a9

Study: GSE30314
